# BRD-K49328571_dasatinib_MCF10A_3_h_0.04_um

Organism: Homo sapiens
Source: Harmonizome dataset LINCS L1000 CMAP Signatures of Differentially Expressed Genes for Small Molecules
Set type: small molecule perturbation
Association: gene-small molecule associations by differential expression of gene following small molecule perturbation
Measurement: gene expression by L1000 assay

Increased expression (57):
- 1060P11.3
- ABCB1 (ATP binding cassette subfamily B member 1)
- AGR2 (anterior gradient 2, protein disulphide isomerase family member)
- AKR1B10 (aldo-keto reductase family 1 member B10)
- APLP2 (amyloid beta precursor like protein 2)
- APOD (apolipoprotein D)
- AQP3 (aquaporin 3 (Gill blood group))
- CBR3 (carbonyl reductase 3)
- CEACAM5 (CEA cell adhesion molecule 5)
- CEACAM6 (CEA cell adhesion molecule 6)
- CHGB (chromogranin B)
- CHRDL1 (chordin like 1)
- CLU (clusterin)
- COL1A1 (collagen type I alpha 1 chain)
- COL3A1 (collagen type III alpha 1 chain)
- CXCL12 (C-X-C motif chemokine ligand 12)
- CXCL14 (C-X-C motif chemokine ligand 14)
- ESR1 (estrogen receptor 1)
- FGFR2 (fibroblast growth factor receptor 2)
- GLUL (glutamate-ammonia ligase)
- HES1 (hes family bHLH transcription factor 1)
- HOXA5 (homeobox A5)
- HPGD (15-hydroxyprostaglandin dehydrogenase)
- HTATIP2 (HIV-1 Tat interactive protein 2)
- ID2 (inhibitor of DNA binding 2)
- IFIT1 (interferon induced protein with tetratricopeptide repeats 1)
- IGF1R (insulin like growth factor 1 receptor)
- LAMP5 (lysosome associated membrane protein 5)
- LMO2 (LIM domain only 2)
- MGP (matrix Gla protein)
- MTUS1 (microtubule associated scaffold protein 1)
- MX2 (MX dynamin like GTPase 2)
- NFIL3 (nuclear factor, interleukin 3 regulated)
- OAS1 (2'-5'-oligoadenylate synthetase 1)
- PAPSS2 (3'-phosphoadenosine 5'-phosphosulfate synthase 2)
- PDGFRL (platelet derived growth factor receptor like)
- PENK (proenkephalin)
- PMP22 (peripheral myelin protein 22)
- PON2 (paraoxonase 2)
- POSTN (periostin)
- PPP1R3C (protein phosphatase 1 regulatory subunit 3C)
- PTEN (phosphatase and tensin homolog)
- RAMP1 (receptor activity modifying protein 1)
- RFX5 (regulatory factor X5)
- S100P (S100 calcium binding protein P)
- SAP30 (Sin3A associated protein 30)
- SESN1 (sestrin 1)
- SLC26A2 (solute carrier family 26 member 2)
- ST3GAL5 (ST3 beta-galactoside alpha-2,3-sialyltransferase 5)
- SYNM (synemin)
- TMT1A (thiol methyltransferase 1A)
- TNFSF10 (TNF superfamily member 10)
- TOB1 (transducer of ERBB2, 1)
- TPBG (trophoblast glycoprotein)
- TSC22D3 (TSC22 domain family member 3)
- TSKU (tsukushi, small leucine rich proteoglycan)
- TUBA1A (tubulin alpha 1a)

Decreased expression (71):
- CAMK2N1 (calcium/calmodulin dependent protein kinase II inhibitor 1)
- S100A2 (S100 calcium binding protein A2)
- CDK14 (cyclin dependent kinase 14)
- IL1B (interleukin 1 beta)
- DEFA4 (defensin alpha 4)
- CCN1 (cellular communication network factor 1)
- HBB (hemoglobin subunit beta)
- SPP1 (secreted phosphoprotein 1)
- CHIC2 (cysteine rich hydrophobic domain 2)
- LYRM1 (LYR motif containing 1)
- F3 (coagulation factor III, tissue factor)
- CCL20 (C-C motif chemokine ligand 20)
- GADD45A (growth arrest and DNA damage inducible alpha)
- P3H2 (prolyl 3-hydroxylase 2)
- PCK1 (phosphoenolpyruvate carboxykinase 1)
- G0S2 (G0/G1 switch 2)
- EGR2 (early growth response 2)
- CCL4 (C-C motif chemokine ligand 4)
- CSTA (cystatin A)
- ADM (adrenomedullin)
- IPO5 (importin 5)
- ANXA3 (annexin A3)
- MAPK1IP1L (mitogen-activated protein kinase 1 interacting protein 1 like)
- CNN3 (calponin 3)
- SERPINE1 (serpin family E member 1)
- ATP11B (ATPase phospholipid transporting 11B (putative))
- SAMD4A (sterile alpha motif domain containing 4A)
- RPS4Y1 (ribosomal protein S4 Y-linked 1)
- RRAD (RRAD, Ras related glycolysis inhibitor and calcium channel regulator)
- HDAC9 (histone deacetylase 9)
- S100A8 (S100 calcium binding protein A8)
- OSBPL3 (oxysterol binding protein like 3)
- PTN (pleiotrophin)
- SEMA3C (semaphorin 3C)
- PHLDA1 (pleckstrin homology like domain family A member 1)
- CCT2 (chaperonin containing TCP1 subunit 2)
- IL1A (interleukin 1 alpha)
- SNAI2 (snail family transcriptional repressor 2)
- PEA15 (proliferation and apoptosis adaptor protein 15)
- SINHCAF (SIN3-HDAC complex associated factor)
- IGFBP2 (insulin like growth factor binding protein 2)
- ADRB2 (adrenoceptor beta 2)
- ENC1 (ectodermal-neural cortex 1)
- NRIP1 (nuclear receptor interacting protein 1)
- CXCL3 (C-X-C motif chemokine ligand 3)
- UFM1 (ubiquitin fold modifier 1)
- EGR3 (early growth response 3)
- FOSL1 (FOS like 1, AP-1 transcription factor subunit)
- SLCO1B3 (solute carrier organic anion transporter family member 1B3)
- OLFM4 (olfactomedin 4)
- TFRC (transferrin receptor)
- CAV2 (caveolin 2)
- TPM4 (tropomyosin 4)
- PKM (pyruvate kinase M1/2)
- ASNS (asparagine synthetase (glutamine-hydrolyzing))
- CXCL1 (C-X-C motif chemokine ligand 1)
- TNS3 (tensin 3)
- GBP1 (guanylate binding protein 1)
- ODC1 (ornithine decarboxylase 1)
- TFF1 (trefoil factor 1)
- SERPINB2 (serpin family B member 2)
- EIF1AY (eukaryotic translation initiation factor 1A Y-linked)
- CEMIP (cell migration inducing hyaluronidase 1)
- RBP1 (retinol binding protein 1)
- EREG (epiregulin)
- JUN (Jun proto-oncogene, AP-1 transcription factor subunit)
- SRSF11 (serine and arginine rich splicing factor 11)
- SMYD2 (SET and MYND domain containing 2)
- TNF (tumor necrosis factor)
- ACP3 (acid phosphatase 3)
- PHLDA2 (pleckstrin homology like domain family A member 2)
